CPC006 HA1E 24H-trichostatin a-10.0
Homo sapiens, Enrichr library LINCS L1000 Chem Pert

Set type: genes differentially expressed after treatment with a drug or compound
Resource: https://clue.io/

Up-regulated or higher (246):
ABRAXAS2 ACAA2 ACAT2 ACLY ACOT11 ACOT9 ACOX1 ACRV1 ACTL6B ADAM17 ADAM23 ADAMTS7 ADIPOR1 AHCYL2 AK2 AKAP13 AKAP17A AKAP9 ALDH3A1 ALMS1 ALPI ANGPTL2 ANKRA2 ANKRD12 AOX1
AP1S1 AP3D1 APBB2 APEH APLNR APLP1 APOA1 APOE APOOL ARF3 ARG2 ARHGAP33 ARID1A ARNT ARPC2 ARPP19 ATP13A1 ATP6V0A2 ATP6V0E1 ATXN2L AURKA AURKB AVP BABAM2 BEST2
BHMT2 BLTP1 BNC2 BNIP3 BTF3P11 C1QA C1QB C2CD3 CA4 CALU CANT1 CAPG CCNA1 CCND2 CCR9 CD163 CD44 CD58 CD68 CD81 CDK10 CDK13 CDKN2A CDS2 CES2
CFH CHERP CHRNA3 CLN3 CLOCK CMPK1 COG4 COL18A1 COL1A1 COPS7B COPS8 CPNE3 CPNE6 CPOX CRH CRLF3 CSF2RA CYP1A2 CYP39A1 DCTD DCUN1D4 DDX27 DIP2C DNAH7 DNAJC8
DPT DRD3 DST DTNB EDA EDDM3B EIF2D EIF3A ELK1 ENDOU EP300 EPB41L1 EPHA3 ERBB3 ESR2 FAS FASTKD5 FBXO24 FKBP3 FOXJ2 FRMPD1 FRS2 GAL GALNT3 GHR
GID4 GK GLE1 GOLGB1 GP9 GRK6 GSC2 GUCY1B1 GUCY1B2 HAB1 HCG4B HDAC6 HES1 HFE HK2 HMGXB4 HNRNPL HSPG2 HSPH1 HTR5A HUS1 IFT122 IGHM IL16 IL17RC
IMPG1 INPP5B IPO13 ITGB3 ITGB4 ITGBL1 ITPK1 KAT2B KCNA3 KCNF1 KCNH6 KCNQ1 KCNQ2 KDM6A KHSRP KIF18B LAMA3 LAP3 LINC00312 LOC100287387 MEAK7 MEIS3P1 MRM1 MTERF3 MTF2
MTMR7 NABP2 NBR1 NCR3 NFIB NFKB2 NOTCH1 NOX1 NPAS1 NPHP4 NPHS1 NPHS2 NPM1 NPM3 NR2F6 NSG2 NUP160 NUSAP1 OSGIN1 PEG3 PIMREG PMPCA PNLIPRP2 PPP1R3D PRAF2
PRAMEF11 PRAMEF12 PRDX3 PRDX6 PRKCQ PROS1 PRPF4 PRX PTGES QTGAL RAB3GAP2 RARB RASA1 REEP4 RETREG2 REX1BD RMC1 SLC17A7 SLC2A6 SPAG7 SPIDR ST3GAL6 SYNRG TADA3 TAF9B
TCP10L3 TCP11L1 TCTA TEDC2 TGM2 TMEM97 TRIM2 VAMP2 VCAM1 WASHC3 WNT7A WSB2 XK ZKSCAN4 ZNF586 ZNF813 ZNF816 ZNF821 ZNF83 ZNF862 ZNF91

Down-regulated or lower (266):
AASDHPPT ABCB6 ABCF2 ACSL5 ACTN2 ACTR2 ACTR5 ACVR1 ADCY1 ADCY2 ADD3 ADGRE3 ADM AGXT AICDA AIMP2 AKAP13 ALMS1 ALPK1 AMD1 ANAPC5 ANXA11 AOX1 AP1M2 AP3D1
APBB2 APC2 AQP7 ARHGAP4 ARID4A ARID5B ARL3 ASAH1 ASGR1 ATMIN ATP2A3 ATP4B ATP6V0E1 BCLAF1 BCR BICD2 BIN1 BOP1 BRAF BRD4 BRF2 C1orf159 C2 C3 CAD
CALHM2 CALML3 CALY CAMK2B CAMK2G CAMSAP1 CAST CAV1 CBX3 CBX4 CCDC186 CCDC93 CCL17 CCL18 CCL5 CCZ1 CD28 CD47 CD52 CD7 CDC42EP2 CDC42EP4 CDK19 CDK5RAP3 CENPE
CHAT CHD3 CHD7 CHP2 CHRNA4 CISD1 CLCA1 CLEC4M CLEC7A CMKLR1 CNOT7 COA1 COL10A1 COL11A1 COL16A1 COL4A3 COL8A1 COMMD8 COX7C CPS1 CPS1-IT1 CPSF7 CRHR1 CRHR2 CROCC
CRYBB1 CRYZ CSPG5 CTAG2 CTBS CTNND1 CTRL CTTN CUL4B CWC25 CYFIP2 CYLD CYP1A1 CYP2A7P1 CYP4A11 DAXX DCAF8 DCK DDX3X DDX43 DEGS1 DHRS2 DICER1 DKK3 DMAC2L
DMP1 DNAH17 DNAJC12 DNPH1 DOCK6 DOK4 DPYD DPYSL4 DRAM1 DSCC1 DSCR4 DUS1L DUSP4 DVL3 EFHD1 EIF3M EIF4A1 EIF5B ELF4 EPHA3 EPRS1 ERBIN ERLIN1 ERVMER34-1 EVI2B
EYA2 FADS3 FAM13A FAM163A FDFT1 FEV FGA FOXF1 FOXI1 FTSJ1 FUBP1 GAA GABRR2 GAPDH GET1 GFI1B GGCX GHITM GJA5 GLOD4 GMIP GMNN GNG11 GNL3L GRK2
GRK3 GTF2H5 H2BC8 HADHB HAX1 HBB HHEX HLA-DMA HRC HROB HSD17B11 IL1A IL1R1 ITGB2 JMJD6 JPT2 KCTD5 KHDC4 KNG1 LAMP5 LDB3 LINC00574 LINC00597 LINC01565 LYRM1
MAPKAPK2 ME2 MNAT1 MTDH MYL9 MYO10 MYO15B NIPSNAP1 NOSIP NRBP1 NTRK2 NUP133 NUS1P3 NUSAP1 OXA1L OXCT1 PIGB PLK1 POLD4 POLG2 POP4 PPWD1 PRDX6 PSMC6 PTGER4
PTGES PTGS1 PTK2B PTPN1 PVRIG QTMAN RAB21 RAC2 RBM12B RECK RFC2 RFX5 RITA1 RMI1 RPN1 SEMA3B SH3BP5 SHB SIRT5 SMAD3 SPDL1 STAT5B TALDO1 TANC2 TCERG1
TMCO1 TMED10 TMPRSS3 TOP2A TP53BP1 TRMT5 TSPAN3 TUBB6 UBE2J1 USB1 VPS72 XBP1 ZC2HC1C ZNF10 ZNF395 ZWILCH
